Gene list: Genes Up-Regulated In Expression In Quadriceps Muscle Of HSALR 41 Myotonic Dystrophy Mice (MOE430A Array) GSE14691
Species: Homo sapiens
Database: Enrichr library HDSigDB Human 2021
Study: GSE14691
Set type: gene signatures collected for Huntington's disease research
Resource: https://www.hdinhd.org/

Genes (362):
EIF4G1, USP9Y, MAN1A1, AFF1, PLCB4, IGF2R, UBE2G2, ACOT9, VCL, ALPK3, GGA2, PHF20, COA5, EIF4E3, GCA, ARPC4, H4C14, TNFRSF19, TEKT1, MAP1B, PSD3, MAP2K3, USP20, KRT18, ASH2L,
SMYD1, SGCD, AP2A2, TZMP1, CEP19, TMEM161A, TIAL1, H4C2, ST3GAL5, SLC29A1, KCNQ5, TSPYL1, JUN, XPR1, KPNB1, RRAGD, OTUB1, RNF114, HSPA2, GLG1, NACC2, ADORA2A, RAB11FIP5, CAMK1D, S100A4,
SYNE1, WFDC1, ARL8B, LIMS1, PEX5, UBXN4, KDM7A, GPC4, TMEM106B, SYNCRIP, MAP3K5, IGBP1, OPN1LW, POPDC1, IQCJ-SCHIP1, HIPK3, PLEKHO1, HNRNPA1, H4C1, BMPR2, TGFBR1, OGA, ACSL4, TSPYL6, FOXK2,
H4C5, SH3D19, YAP1, AKAP9, NPLOC4, NOCT, PHLDA3, YWHAG, TUBB6, ARNT, NXN, TCEAL8, PREPL, HSPB7, DYSF, TMED10, TLN1, HOXD8, KLC1, KLF5, PAK1, PFN1, MAGIX, IGBP1C, UBTF,
SFSWAP, ST6GALNAC4, USP9X, INTS6, H4C12, APP, DIAPH1, DDX46, NIN, HPGD, PDXDC1, KIF1B, AMY1B, ZC3H11B, MYH3, SGCB, SEMA3C, MFSD1, SEC31A, PFDN2, PPP1R15B, MTPN, LAMA2, NECTIN3, H4C8,
AGPAT1, EMC10, CPNE2, NDFIP1, TGFBR2, MAP3K20, SGIP1, NQO2, SLU7, PRPF40A, PDXDC2P, EOGT, UCHL1, PRRC1, EYA4, CYB5R3, IKBKG, TP63, RND3, NOL3, MAN2C1, ITPR1, DAPK2, ATP1B4, NIPSNAP2,
AMY2B, CHMP3, HSPB2, LNX2, TRAK1, RRP1, SLC47A2, CELF1, AMY1C, ATG101, NFATC2, PTOV1, ATP8A1, LYZ, MYH1, GYS1, TOM1L2, METTL21A, EVI2A, HNRNPA1L3, H4C13, TM9SF4, LANCL1, LDB3, NORAD,
COPRS, VPS37C, FUS, CD2BP2, NET1, AP3B1, CRKL, SERPINB1, TSPAN13, EIF3A, PLP2, DNAJC18, ALYREF, ITGAV, RCAN2, CGREF1, SGCG, ACTR1B, RAB40AL, DDX6, PSMB2, H4C15, ZNF787, ASPH, CHRNA1,
H4C3, STT3B, CRK, MYO5A, OAZ2, AMY1A, PPP6C, UBE2J1, LMOD2, HR, GLUL, SP3, AMIGO1, H4C16, NEURL1, TBL1XR1, BEX2, SAP30, TMBIM1, TCEAL5, COX15, ITGB1, WWTR1, PIGQ, PACSIN3,
ABCB7, PIGX, ARPP21, H4C9, SPIN1, HNRNPA1L2, ZXDC, RUSC1, RRAD, FBL, WASHC4, AHCYL1, LTBP1, IFT122, MUSTN1, PKIG, PFKFB2, NFE2L1, H4C4, KIAA1217, ZNF106, WBP1L, UBFD1, CDADC1, ANXA4,
ELF2, SYNC, GPBP1L1, BEX1, CCNDBP1, RETREG1, GJA1, SLC47A1, CPD, TWSG1, PTX3, AMY2A, DNMT3A, PDE4DIP, PRXL2C, PTMS, DDX21, TJAP1, ANGPTL2, MKNK2, RHPN2P1, TGFB3, KLF9, MUSK, ZC3H11A,
TCEAL3, YWHAZ, ACTB, RAB40B, INPP4A, RRP12, HIF1A, RRAGA, SAT1, RNF103-CHMP3, FBP2, CTSC, VEGFD, POLR3E, HSPB8, ARPP19, DYRK1A, SND1, SERPINB6, PCMT1, CA14, RPS6KA3, CACNG1, EEF2K, SLC11A2,
SEC63, MR1, OPN1MW2, ROM1, TMEM234, SMARCA5, MAP1LC3A, H4C11, SPCS2, MYL4, OPN1MW, EFR3A, CAMK2D, CNTNAP2, GPRC5B, STAU2, CANX, TBC1D1, H4C6, TIAM2, TIMP2, SMTNL1, STAT5B, GET4, RHPN2,
NAB2, COG6, TPPP3, CCDC136, CALM2, RTN4IP1, RAB40A, CHODL, OPN1MW3, GADD45A, AHNAK, TOB2, RASSF3, IGHM, ARMH4, SCHIP1, CTCF, PANX1, RAI14, GALNT7, B3GNT2, CLPB, UVRAG, CALML4, HAL,
CEBPB, CALM3, KCNC4, QSOX1, SLN, MINDY1, TRDN, ART5, ANK3, ANXA11, MYBPH, ECM1
